Organism: Homo sapiens
Source: Enrichr library Table Mining of CRISPR Studies
Set type: hits from tables of published CRISPR screens

Genes (21):
- INPP5E (inositol polyphosphate-5-phosphatase E)
- SYNJ1 (synaptojanin 1)
- FIG4 (FIG4 phosphoinositide 5-phosphatase)
- ANXA11 (annexin A11)
- KCNQ2 (potassium voltage-gated channel subfamily Q member 2)
- OCRL (OCRL inositol polyphosphate-5-phosphatase)
- SPTBN2 (spectrin beta, non-erythrocytic 2)
- PTEN (phosphatase and tensin homolog)
- CLTC (clathrin heavy chain)
- CERT1 (ceramide transporter 1)
- KCNQ3 (potassium voltage-gated channel subfamily Q member 3)
- DNM2 (dynamin 2)
- NF2 (NF2, moesin-ezrin-radixin like (MERLIN) tumor suppressor)
- ITPR1 (inositol 1,4,5-trisphosphate receptor type 1)
- PIK3CA (phosphatidylinositol-4,5-bisphosphate 3-kinase catalytic subunit alpha)
- MTMR2 (myotubularin related protein 2)
- AP1S2 (adaptor related protein complex 1 subunit sigma 2)
- WDFY3 (WD repeat and FYVE domain containing 3)
- PIP5K1C (phosphatidylinositol-4-phosphate 5-kinase type 1 gamma)
- AKT3 (AKT serine/threonine kinase 3)
- PLCB1 (phospholipase C beta 1)

Gene set: Phosphoinositide monogenic signaling disorders mutations, PMC6716428 (Table2)
Study: PMC6716428
